Set: C7
Species: Homo sapiens
Database: Harmonizome dataset LINCS L1000 CMAP CRISPR Knockout Consensus Signatures
Description: complement component 7. C7 is a component of the complement system. It participates in the formation of Membrane Attack Complex (MAC). People with C7 deficiency are prone to bacterial infection. [provided by RefSeq, Jul 2008] (NCBI Entrez Gene Database, 730)
Link: https://ncbi.nlm.nih.gov/gene/730
Set type: gene perturbation
Association: gene-gene associations by differential expression of gene A following perturbation of gene B
Measurement: gene expression by L1000 assay

Increased expression (248):
BMP4, TIMM22, MAP7, FBXO11, SPOCK1, PLOD2, RNF167, PLAAT3, CXCL13, SMURF2, MICAL2, FTH1, CD9, PCP4, H1-2, ATP6V1D, HS2ST1, VAMP8, TMEM158, PRKACB, SLC38A1, SAT1, PXDC1, WASL, ZNF91,
STXBP2, BBX, H2AC8, OSBPL10, HAUS3, PLPPR1, MT1X, PARP8, MT1E, CEP70, LITAF, IFI6, CTBP2, PDP1, GNLY, TSC22D1, TPSAB1, BANK1, ADAM9, CTH, MAGEB2, H2BC5, GLUL, GADD45A, AREG,
GPR88, TPST2, RIT1, NPC2, PIK3R1, SLC2A6, HDAC9, ADM, NAT1, GREM1, CAMK2N1, DDAH1, DDI2, BIK, NKX3-1, GALNT1, EIF2S3, HPRT1, SC5D, WDR7, CD84, ARMCX3, SLC25A4, ZNF277, UBE2L6,
APOD, AMIGO2, MOSPD1, ANKRD36, CADM1, OAZ3, MRPL9, UXT, PTP4A1, PAEP, ACOT9, GLA, CTSB, TAX1BP3, CUX2, TRIM13, UPP1, ZCCHC10, MICB, ITGAE, CCDC88A, CCL20, MRPS10, TGFB1, GNMT,
CASP2, FSD1, SFN, TMEM176B, LSM5, PAX5, MIOS, IKZF1, IGFBP1, TUBB4A, KLK2, SLC39A8, SGK1, SLCO4A1, REG1A, ARMCX6, BTG1, TCL1A, TRAPPC3, P2RX5, NMU, GFAP, PPM1B, ANKRD12, STX8,
ACP3, REG3A, TMEM126B, PLA2G2A, GEM, BSG, RNF115, CAPG, HSPA1A, HEXB, TFEC, EIF5A, TKTL1, ZNF329, AGO3, SNAP23, TMSB15A, DNMBP, INTS6, SNX13, RAMP1, SEC14L2, RRAGC, NDRG1, PIK3CB,
DKFZP586I1420, KLHL24, DERL2, ALDH1A3, LUZP1, SKI, CD19, INHBA, SLC4A2, WSB1, ZNF318, SH3GL3, CKS2, H2BC12, GSK3B, ZNF117, NRGN, KLRK1, PLAAT4, PLA2G7, ERGIC2, MAP1LC3B, SCAF4, ESR1, CHIC2,
MIS18BP1, PFKP, FST, SLC3A1, CXCL3, KLK3, ALDH8A1, NEUROD1, PDLIM3, LPP, FERRY3, CLGN, TWF1, ACSM3, PLAU, SLC35A3, DCXR, MEA1, MBNL3, RGS17, STK26, CEPT1, CEMIP, POLR1D, C1GALT1,
H2AC6, SIKE1, RND3, PSTPIP2, GLUD1, CENPU, GPR137B, SLC44A4, CGA, RORA, H2BC9, MMP1, HNRNPL, SCNM1, SLC35D1, DDX6, CAMTA2, TGIF1, AOC1, TFPI2, UFD1, NUSAP1, HNMT, CCL18, ZMYM5,
GNG10, CITED1, ATP6V1F, AKIRIN1, MDM4, NKG7, EFR3A, CD4, NUPR1, NUTF2, AP2B1, AMACR, MBL2, SQSTM1, ZNF85, PPBP, BCAS4, OSBPL8, TNFRSF12A, GDF15, NEDD4, PFN2, AKR1B1

Decreased expression (249):
HMGCS1 CXCL12 SSBP2 SFRP1 AKR1B10 FABP4 DLK1 SPARC XPO7 TSPAN8 MAGEA3 COL14A1 COL1A2 MBOAT7 S100A7 BEX1 SQLE PI3 PEG3 GATM ACTA2 ANK2 TSPYL5 ID4 CDH1
C7 CLIC5 TIMM17B SERPINB3 RNPS1 LY6D PTPRN2 BHLHE41 SERPINB4 COL3A1 GPC3 RET SELENOP ADD3 SLPI TMEM45A NRN1 AQP3 TFPI CSTA NTS PBX1 TADA2A LAMA2 NID1
FCGBP UCHL1 ROBO1 HEY1 CLDN10 DDR2 DHCR24 THBD TNS1 NTRK2 FABP7 MME FZD6 ETS2 LHFPL6 FGF13 PCOLCE LDB2 OLFML3 FBLN5 MGP GET1 LAMA4 SYNPO PDGFRA
SEMA3C CFH MAGED1 ASAP1 PLSCR4 NELL2 C1S NR2F2 STEAP3 ADGRL2 NDN RNASET2 SPRR1A SYNE3 MOXD1 CLEC11A VCP PLLP SLIT2 SPRR2B ITM2C AHNAK HNRNPA3 COL5A2 FGFR1
MNDA SPRR1B DDX11 MFAP4 MRC2 ARID4A EPRS1 ID1 SSPN FBL S100P MEN1 CALML5 EFEMP2 MARCKS LIG1 DPYSL3 SYBU TRIM29 TPPP3 ABLIM1 SPON1 KLK8 MUC16 A2M
ISLR KLK6 PBK ATP1A1 SPINK1 SOX17 OXA1L PGD KRT16 EMP1 ALDH18A1 TMEM204 PPFIBP2 LGALS13 HERPUD1 SLC4A4 NHERF1 OGN CLCA2 MX2 CEP15 CD93 AACS PPP1R3C GSTA4
CAPNS1 DHRS2 FRZB ANXA6 RASA4 BAMBI PER3 MECOM DEFB1 FXYD3 ITGA4 FBN1 PADI2 HSD17B2 COL15A1 C1R GYPC RGS5 ATXN7L3B GSTA1 BMPR1A MLH1 CSE1L MSMO1 TCN1
LMO2 EIF3K HPGD OXTR C5AR1 SRSF1 GNAI1 SLC16A5 FABP5 RRS1 PIP4K2B P3H2 KRT6A DAG1 CCT5 NFASC PTDSS1 DKK3 TRIP13 DHCR7 ADGRG6 CLTB NPTX2 CD53 IVNS1ABP
HBB CEACAM5 CHP2 CANX DCN STX1A GCH1 COQ8A CSTB NCALD MPZL2 COLEC11 HEPH FADS1 C3 MSL1 GPI NLGN4X TMEM147 KRT6B SPRY2 PPM1F LAPTM5 DPYD MANSC1
KLK7 FMO2 KPNB1 KIF20A FXYD5 ADCY3 LYPD3 PRKD3 LAMC1 EDNRB PLSCR3 DCHS1 IL36G TENM3 SEC14L1 FXYD6 PRKCA COL6A1 MLEC TFDP1 SNCA PTOV1 LAPTM4B PLCE1
